Organism: Homo sapiens
Source: CM4AI KOLF21J CRISPRi Gene Perturbation Atlas, Harmonizome

Up-regulated genes (242):
ABCC11, ABCC3, ACOT11, ACTL10, ACTL8, ACVRL1, ADAM32, ADGRE1, AMN, AP2A1, APOC2, APOD, APOL1, ARL14EPL, ARPP19, ATP11A, BTBD8, C11orf16, C7orf33, C8orf74, CALHM2, CALR3, CAMLG, CAPS, CARNMT1,
CCDC87, CCIN, CCL3L3, CD300LF, CDH17, CEND1, CETP, CFAP141, CHRNG, CIMAP1B, CIMIP2C, CISH, CIST1, CLCA1, CLDN34, CLEC2A, CLPSL1, COX4I2, CPOX, CREB3L3, CTDSPL2, CXCL16, CXCR4, CXorf65, CYP26A1,
CYP4A22, CYP4B1, DAND5, DCLRE1C, DDN, DIPK1C, DNASE2B, DNMT3L, DQX1, DRC5, DRC7, DYNAP, ELL3, ELSPBP1, EMP1, EPCIP, EPHA10, EPN1, ERV3-1, ERVFRD-1, F2, FBXL22, FGL2, FITM2, FNDC7,
GCM1, GDF5, GGNBP2, GJD2, GK3, GLIPR1L2, GLUD2, GOLGA8M, GOLGA8N, GPR157, GPR22, GPR55, H2BW2, HAO2, HAUS5, HBA2, HES2, HIGD2B, HLF, HNF4A, HNRNPCL2, IBTK, INSYN1, IRX5, ISL1,
KIAA1755, KLHL33, KRR1, KRT15, LDHC, LOC124901872, LONP1, LOXL4, LPO, LRG1, LRIT3, LRRC25, LRRC37A2, LRRC38, LRWD1, LY6H, MAGEB2, MAGEC3, MAL, MAP1LC3C, MAP3K19, MATN1, MIB2, MINAR2, MLIP,
MORC1, MRLN, MSX1, MTTP, MUSK, MYH3, MYOG, MYOM3, NAA11, NAA16, NACA2, NDST4, NEURL3, NEUROD2, NPIPB8, NPIPB9, NPY4R2, NRSN1, NSD1, NXPE4, OR51B5, OTOA, OTOL1, OTOP2, P2RY2,
PAK4, PCDHB12, PDCD1LG2, PDZRN3, PIK3R6, PIWIL4, PLAC8, PLAC8L1, PLEK2, PLEKHA6, PLK5, PMAIP1, POLR3F, PRAP1, PROC, PSMC6, PTPRQ, RAG2, RASAL3, RASGRF1, RBM7, RCHY1, REN, RGL4, RHNO1,
RNF222, RPS9, S100A4, SAMD11, SAMD5, SCN3A, SDC4, SDR42E2, SDSL, SET, SGCZ, SGK3, SH3TC2, SHISA8, SIGLEC15, SLC16A7, SLC23A3, SLC2A7, SLC39A2, SLC6A13, SLC6A18, SLN, SMC1B, SMPD1, SOHLH1,
SPAG8, SPDEF, SPDYA, SPEM1, SPINK4, SPMAP1, SPOCK2, STAP1, SULT6B1, TACR2, TBC1D9, TBX3, TDRD6, TEX101, TEX19, TFEC, TGFBR3L, THSD1, TIMD4, TLR4, TMEM185B, TMEM86A, TMPRSS3, TRA2B, TRIM15,
TRIM72, TSPAN19, TUBA3D, TUBGCP6, TYW2, USP49, USP50, UTS2B, WASF1, WNT11, WNT7A, ZACN, ZC3H12D, ZNF404, ZNF511, ZNF623, ZNF655

Silenced gene: SCAMP4
